Organism: Homo sapiens
Source: DSigDB
Evidence: expression signature from Connectivity Map microarrays

Up in MCF7 cells (1):
IFIT1

Compound: 4-hydroxyphenazone
